# ASCL3

Organism: Homo sapiens
Source: Harmonizome dataset CM4AI KOLF21J CRISPRi Gene Perturbation Atlas
Set type: gene perturbation
Association: gene-gene perturbation associations by differential expression of gene A following perturbation of gene B
Measurement: gene expression by RNA-seq

achaete-scute family bHLH transcription factor 3. Basic helix-loop-helix transcription factors, such as ASCL3, are essential for the determination of cell fate and the development and differentiation of numerous tissues (Jonsson et al., 2004 [PubMed 15475265]).[supplied by OMIM, Mar 2008] (NCBI Entrez Gene Database, 56676)

Increased expression (193):
DDX53 SLC39A5 SHCBP1L SCNN1G CSTL1 LRRC55 GJB1 VSTM2A RRAD RIMBP2 HORMAD2 ZNF467 CYP2E1 CEMP1 CLEC12A MYO7B PDE6C PLEKHG7 FAM221B CXCL1 NR4A3 SLC10A4 OIT3 GSTT2 AIPL1
CLEC14A BMP5 TREML2 S100A3 S100A2 OC90 ACVRL1 RGPD4 GLRA3 LRRC10B FSCN2 CA7 HMGCLL1 HRH4 MIOX SLC2A2 PKD2L1 SPATA31C2 RD3 PNLIPRP1 CES4A CCN6 TBXT CABCOCO1 DIPK1C
ODAPH CFAP276 LY6L ZNF593OS NHERF4 EPCIP XKR3 SPATA22 HLX ZNF582 SRL PDILT OASL RPS19 MAG ANXA10 TLR8 TBX6 CREB3L3 S100B FRK LRRC70 GPR84 MROH5 TBX10
LY6S FGF4 CD244 ITGBL1 PCDHGB1 PRTN3 FBXO40 CALR3 MBOAT4 TBPL2 SPEF1 TG STMND1 ROM1 FITM1 TSPYL6 HOPX EREG NPFFR1 DRD2 FAM177B EMX2 ADRB1 DSC1 ISL2
HSPA1L AQP8 TEX19 OTC APOC2 BRDT TMEM86A NAT16 BTBD16 OR14A2 NEUROD4 TYR SNTN CD34 SERPINB5 CD3E DSPP OR5A1 NDST4 SFTA2 GOLGA8N PCDHGA4 AOC1 CCNO THEM5
DAPL1 STOML3 GPR179 IFNK RGS4 PFKFB3 FAM43A AP2A1 SLBP FRAT1 LSMEM2 NFKBIZ BSDC1 POU2AF3 FAM217A SPTSSB DMC1 STK36 ISCA1 NCOA2 ERFE TENT5D C3orf49 MASP2 MYL10
GRM2 PARP1 RSPH10B2 CD226 ZIC3 LRRC8B PPM1A PTOV1 ABHD11 SAXO6 H3-3A BEX3 RPL36 PROKR2 ANKRA2 PAX3 EPC1 KIF26A MNT ARPC2 GPHRA DHRS4 PTH2R TSGA10IP BOLA1
AAGAB THOC7 RPS14 GRPEL1 CPQ SEPTIN4 PLA2G3 CABP1 ZNF747 PYGB SSR1 CNKSR3 ZNF398 ZNF548 MCMBP CAPZA1 TDRD3 LGALSL

Decreased expression (90):
- STRIT1 (small transmembrane regulator of ion transport 1)
- PHYHIPL (phytanoyl-CoA 2-hydroxylase interacting protein like)
- IZUMO3 (IZUMO family member 3)
- RAMP1 (receptor activity modifying protein 1)
- CCDC83 (coiled-coil domain containing 83)
- CLEC2L (C-type lectin domain family 2 member L)
- VWC2L (von Willebrand factor C domain containing 2 like)
- PRCD (photoreceptor disc component)
- OPN1SW (opsin 1, short wave sensitive)
- POU5F2 (POU domain class 5, transcription factor 2)
- LCN10 (lipocalin 10)
- ADGB (androglobin)
- MFAP5 (microfibril associated protein 5)
- LOC124906010 (uncharacterized LOC124906010)
- KY (kyphoscoliosis peptidase)
- ADGRG3 (adhesion G protein-coupled receptor G3)
- BHLHE41 (basic helix-loop-helix family member e41)
- TRPA1 (transient receptor potential cation channel subfamily A member 1)
- SPEGNB (SPEG neighbor)
- TLE6 (TLE family member 6, subcortical maternal complex member)
- COL19A1 (collagen type XIX alpha 1 chain)
- FER1L6 (fer-1 like family member 6)
- TMIGD2 (transmembrane and immunoglobulin domain containing 2)
- F11 (coagulation factor XI)
- NPIPB15 (nuclear pore complex interacting protein family member B15)
- ETNPPL (ethanolamine-phosphate phospho-lyase)
- CXCR5 (C-X-C motif chemokine receptor 5)
- CLEC4G (C-type lectin domain family 4 member G)
- KLF9 (KLF transcription factor 9)
- GRIN3A (glutamate ionotropic receptor NMDA type subunit 3A)
- GPR146 (G protein-coupled receptor 146)
- NR1D1 (nuclear receptor subfamily 1 group D member 1)
- MRAP (melanocortin 2 receptor accessory protein)
- SEMA6D (semaphorin 6D)
- MCCC1 (methylcrotonyl-CoA carboxylase subunit 1)
- PPM1H (protein phosphatase, Mg2+/Mn2+ dependent 1H)
- ZDHHC20 (zDHHC palmitoyltransferase 20)
- GALT (galactose-1-phosphate uridylyltransferase)
- RBM34 (RNA binding motif protein 34)
- NUAK1 (NUAK family kinase 1)
- PPP1R12A (protein phosphatase 1 regulatory subunit 12A)
- CPS1 (carbamoyl-phosphate synthase 1)
- PGPEP1 (pyroglutamyl-peptidase I)
- GRID2 (glutamate ionotropic receptor delta type subunit 2)
- MMP19 (matrix metallopeptidase 19)
- C9orf43 (chromosome 9 open reading frame 43)
- GRAMD2A (GRAM domain containing 2A)
- SPX (spexin hormone)
- ZNF547 (zinc finger protein 547)
- LMNTD2 (lamin tail domain containing 2)
- EFHD1 (EF-hand domain family member D1)
- IFT52 (intraflagellar transport 52)
- PHLPP2 (PH domain and leucine rich repeat protein phosphatase 2)
- ADA (adenosine deaminase)
- ASTN1 (astrotactin 1)
- IFT70B (intraflagellar transport 70B)
- ABCB5 (ATP binding cassette subfamily B member 5)
- BEST2 (bestrophin 2)
- PIK3C2G (phosphatidylinositol-4-phosphate 3-kinase catalytic subunit type 2 gamma)
- NAP1L5 (nucleosome assembly protein 1 like 5)
- CFAP90 (cilia and flagella associated protein 90)
- TCL1B (TCL1 family AKT coactivator B)
- AMMECR1 (AMMECR nuclear protein 1)
- RBM17 (RNA binding motif protein 17)
- NBPF10 (NBPF member 10)
- CNR1 (cannabinoid receptor 1)
- TPCN1 (two pore segment channel 1)
- COIL (coilin)
- TNFRSF8 (TNF receptor superfamily member 8)
- LRCH3 (leucine rich repeats and calponin homology domain containing 3)
- ACSM3 (acyl-CoA synthetase medium chain family member 3)
- RILP (Rab interacting lysosomal protein)
- ALDH3A2 (aldehyde dehydrogenase 3 family member A2)
- PPP4R2 (protein phosphatase 4 regulatory subunit 2)
- SYT16 (synaptotagmin 16)
- ARL4D (ARF like GTPase 4D)
- SDK1 (sidekick cell adhesion molecule 1)
- SCAMP2 (secretory carrier membrane protein 2)
- ACAD11 (acyl-CoA dehydrogenase family member 11)
- TRIM25 (tripartite motif containing 25)
- PRPS2 (phosphoribosyl pyrophosphate synthetase 2)
- CARS1 (cysteinyl-tRNA synthetase 1)
- CDS2 (CDP-diacylglycerol synthase 2)
- TFE3 (transcription factor binding to IGHM enhancer 3)
- GPR3 (G protein-coupled receptor 3)
- NUSAP1 (nucleolar and spindle associated protein 1)
- TMSB15B (thymosin beta 15B)
- ARFIP2 (ARF interacting protein 2)
- NMNAT1 (nicotinamide nucleotide adenylyltransferase 1)
- AKIRIN2 (akirin 2)
